Organism: Homo sapiens
Source: Harmonizome dataset Tahoe Therapeutics Tahoe 100M Perturbation Atlas
Set type: drug perturbation
Association: gene-drug perturbation associations by differential expression of gene following drug perturbation
Measurement: gene expression by RNA-seq

Increased expression (100):
- AKAP12 (A-kinase anchoring protein 12)
- ENO1 (enolase 1)
- HSP90AB1 (heat shock protein 90 alpha family class B member 1)
- HSP90B1 (heat shock protein 90 beta family member 1)
- ASPH (aspartate beta-hydroxylase)
- RPS12 (ribosomal protein S12)
- ERRFI1 (ERBB receptor feedback inhibitor 1)
- GBE1 (1,4-alpha-glucan branching enzyme 1)
- RPL37A (ribosomal protein L37a)
- PLIN2 (perilipin 2)
- DSPP (dentin sialophosphoprotein)
- EIF4G3 (eukaryotic translation initiation factor 4 gamma 3)
- HSP90AA1 (heat shock protein 90 alpha family class A member 1)
- MACF1 (microtubule actin crosslinking factor 1)
- DHRS2 (dehydrogenase/reductase 2)
- EIF3A (eukaryotic translation initiation factor 3 subunit A)
- PDLIM5 (PDZ and LIM domain 5)
- HDLBP (high density lipoprotein binding protein)
- DCBLD2 (discoidin, CUB and LCCL domain containing 2)
- FILIP1L (filamin A interacting protein 1 like)
- DST (dystonin)
- JAK1 (Janus kinase 1)
- RPL26 (ribosomal protein L26)
- BNIP3 (BCL2 interacting protein 3)
- ARIH1 (ariadne RBR E3 ubiquitin protein ligase 1)
- HIVEP2 (HIVEP zinc finger 2)
- RPS3 (ribosomal protein S3)
- HMGA1 (high mobility group AT-hook 1)
- GARS1 (glycyl-tRNA synthetase 1)
- FTH1 (ferritin heavy chain 1)
- AGPAT5 (1-acylglycerol-3-phosphate O-acyltransferase 5)
- NFE2L1 (NFE2 like bZIP transcription factor 1)
- PALLD (palladin, cytoskeletal associated protein)
- ABCB1 (ATP binding cassette subfamily B member 1)
- MAP1B (microtubule associated protein 1B)
- ERGIC1 (endoplasmic reticulum-golgi intermediate compartment 1)
- INTS6 (integrator complex subunit 6)
- IGFBP3 (insulin like growth factor binding protein 3)
- PTPRF (protein tyrosine phosphatase receptor type F)
- UBR4 (ubiquitin protein ligase E3 component n-recognin 4)
- STC2 (stanniocalcin 2)
- TLN1 (talin 1)
- TXNRD1 (thioredoxin reductase 1)
- CLMN (calmin)
- EEF2 (eukaryotic translation elongation factor 2)
- LARS1 (leucyl-tRNA synthetase 1)
- HGS (hepatocyte growth factor-regulated tyrosine kinase substrate)
- BNIP3L (BCL2 interacting protein 3 like)
- SPTBN1 (spectrin beta, non-erythrocytic 1)
- ATF4 (activating transcription factor 4)
- RPS18 (ribosomal protein S18)
- RPS6 (ribosomal protein S6)
- SPSB1 (splA/ryanodine receptor domain and SOCS box containing 1)
- RACK1 (receptor for activated C kinase 1)
- WSB1 (WD repeat and SOCS box containing 1)
- EIF2S2 (eukaryotic translation initiation factor 2 subunit beta)
- SERTAD2 (SERTA domain containing 2)
- CDV3 (CDV3 homolog)
- CLIP1 (CAP-Gly domain containing linker protein 1)
- TTC3 (tetratricopeptide repeat domain 3)
- HM13 (histocompatibility minor 13)
- MYO1B (myosin IB)
- CAPN2 (calpain 2)
- DDX17 (DEAD-box helicase 17)
- ATXN1 (ataxin 1)
- DTNA (dystrobrevin alpha)
- WWC2 (WW and C2 domain containing 2)
- JUN (Jun proto-oncogene, AP-1 transcription factor subunit)
- EIF2AK2 (eukaryotic translation initiation factor 2 alpha kinase 2)
- PKM (pyruvate kinase M1/2)
- FAM107B (family with sequence similarity 107 member B)
- CCNC (cyclin C)
- RPS2 (ribosomal protein S2)
- PHLDB2 (pleckstrin homology like domain family B member 2)
- RPS27A (ribosomal protein S27a)
- GOLGA4 (golgin A4)
- GCC2 (GRIP and coiled-coil domain containing 2)
- ASXL2 (ASXL transcriptional regulator 2)
- SERPINA3 (serpin family A member 3)
- FNDC3A (fibronectin type III domain containing 3A)
- GDI2 (GDP dissociation inhibitor 2)
- ANKH (ANKH inorganic pyrophosphate transport regulator)
- AARS1 (alanyl-tRNA synthetase 1)
- BZW1 (basic leucine zipper and W2 domains 1)
- TLK2 (tousled like kinase 2)
- FLNA (filamin A)
- MPZL2 (myelin protein zero like 2)
- PPP1R15A (protein phosphatase 1 regulatory subunit 15A)
- SEPTIN2 (septin 2)
- EIF1 (eukaryotic translation initiation factor 1)
- SQSTM1 (sequestosome 1)
- SRRM1 (serine and arginine repetitive matrix 1)
- LDHA (lactate dehydrogenase A)
- LCN2 (lipocalin 2)
- PRP4K (pre-mRNA processing factor kinase PRP4K)
- GRB10 (growth factor receptor bound protein 10)
- SPIRE1 (spire type actin nucleation factor 1)
- RPL4 (ribosomal protein L4)
- GOLGA3 (golgin A3)
- SMAP1 (small ArfGAP 1)

Decreased expression (100):
SERPINA1, APOB, SERPINE1, FN1, GPC3, FNDC3B, LRMDA, C3, MAML2, ELL2, ACSL4, GAPDH, FBF1, GPC6, APOA2, NKD1, TRIM26, TPT1, EHBP1, DOCK4, MAN1A1, TF, ROBO1, TM4SF1, RERE,
TMEM123, SESTD1, TIMP1, EML4, MDM2, ROCK2, A2M, PTCHD4, PARD3, SLC38A2, AHSG, MBNL3, ITPR2, MSI2, IGF1R, GMDS, PTPRM, SPATS2L, HSPD1, SLC6A14, PLCB1, VPS54, SNTB1, TRIO, IGFBP1,
EXT1, MRTFA, RPS21, NPAS2, PTBP3, PATJ, RPS24, TBC1D8, MAP4K4, PRAG1, MALT1, TNS3, ITIH2, FOXN3, BCL2L1, LRRTM4, MAP3K2, UBE2D2, STK17A, ZBTB20, MLLT10, RAPGEF5, APOA1, MKLN1, AMBP,
GNAS, SORL1, SCD, ABI1, WDFY2, CCL20, GNAQ, PTPRG, RRBP1, ABTB3, DLC1, ARID1B, TMEM51, IGF2R, KDM7A, HIF1A, RPS6KA3, GDF15, BMPR2, ARHGAP12, ZFHX3, LYZ, DNAH17, OSMR, TFPI

Gene set: SBI-0640756_HepG2/C3A
SBI-0640756 perturbation in HepG2/C3A cell line (Tahoe Therapeutics)
